Organism: Homo sapiens
Source: Enrichr library LINCS L1000 Chem Pert Consensus Sigs
Set type: genes differentially expressed after treatment with a drug or compound
Resource: https://maayanlab.cloud/sigcom-lincs/#/Download

Up-regulated or higher (246):
ABHD6, ACAT2, ACTR6, ADAM28, ADD3, ADH5, ADORA2B, AGA, AIM2, ALCAM, ALDH1A2, ALDH1A3, ALDH2, ALDH3B2, ANGPT1, ANXA1, ANXA3, ANXA6, AOC1, AP3S1, ARHGEF9, ARL1, ARPP19, ASCL1, ASS1,
ATF3, ATG3, AZIN1, BAALC, BACE2, BDH2, BEX1, BEX3, BST2, C1S, CA2, CAPG, CAPRIN2, CASP1, CASP4, CCDC47, CCL20, CCNB2, CDCA4, CEACAM5, CHAC1, CHI3L1, CHI3L2, CHL1, CHPT1,
CHST2, CLCA2, CLEC2B, CLEC7A, CNR1, COG5, CRABP2, CSTA, CSTB, CTBP1, CXCL12, CXCL14, CXCL2, CXCL8, DCAF16, DCK, DCUN1D4, DDIT3, DEPP1, DET1, DLD, DNAJA3, DPYD, DUSP22, E2F2,
ELOVL2, ERAP1, EREG, ERGIC3, ERLIN2, EXOC1, EXT1, FAM162A, FAR2, FERMT1, FGFBP1, FLNB, FLT3, FOXF2, FST, FSTL1, FTH1, FXYD5, FZD6, G0S2, GATM, GCA, GGH, GJA1, GM2A,
GNA15, GNAI1, GOLT1B, GPM6B, GPR37, GSPT2, GSTM3, GTPBP8, HEXB, HLTF, HMGCS2, ICAM3, ID4, IFITM1, IFITM2, IFITM3, IGFBP6, KLHL9, KLK8, KRT1, KRT14, KRT15, KRT17, KRT5, KRT6A,
KYNU, LAMB3, LAMP3, LAP3, LCN2, LEPR, LGALS1, LMO3, LOX, LSM8, LTA4H, LTBP1, LY6D, LY96, MAGEA12, MAGEA3, MAGEA6, MAP2K6, MARCKSL1, MELK, MMP12, MRPL15, MUC1, MXI1, MYL6B,
MYLK, NAMPT, NDN, NDRG1, NDRG3, NMU, NPC2, NR2F1, NR3C1, NSG1, NUP85, NUPR1, NUSAP1, OLFM4, PAK1, PCP4, PEX11A, PGGHG, PHF11, PI3, PIGB, PKIA, PLAC8, PLAT, PLGRKT,
POPDC3, PRKAR2B, PRKCH, PTN, PTP4A2, PTX3, RAC2, RARRES1, REEP5, RGS10, RGS2, RGS20, RMDN1, RND3, RNF14, RRP8, S100A2, S100A7, S100P, SCYL3, SDC1, SELL, SERHL2, SERPINB1, SERPINB2,
SERPINB3, SERPINB4, SERPINB5, SERPINB9, SGCB, SGCE, SH3BGRL3, SHQ1, SLC35A5, SLC39A4, SLC4A4, SLC7A11, SLCO1B3, SMAGP, SOD2, SORD, SOX9, SPG11, SPG21, SPRR1B, SQOR, SRD5A1, SRPX, ST6GALNAC2, STEAP1,
STUB1, SUPV3L1, SV2A, TCEA1, TCEAL9, TF, TMEM14A, TMEM158, TMEM168, TOX, TP63, TRIM29, TRIP6, TSC22D1, TSPAN5, UGT2B28, UQCRH, WASHC4, YBX3, YME1L1, ZFAND1

Down-regulated or lower (247):
CFAP20, MAMLD1, PCNA, ODC1, SLC1A4, SEC62, CNDP2, DGCR2, SAP30, MMP15, SLC2A3, TPSB2, FRY, AKAP8L, CRYAB, HIC2, IGF2BP3, FNDC3B, PDLIM5, PSMD2, FMOD, MSANTD2, CBFA2T3, IGF1, SLC25A14,
PUM1, LMNA, NFATC3, KRT18, NCALD, KDM5D, MITF, DDX3Y, ARHGEF40, RBBP6, RASSF2, JAG1, ASPN, TNRC6B, ITPR3, TMEM131L, NCF4, OBSL1, CHGB, MAPKAPK2, JAK1, INPP5A, TWIST1, LMCD1, CHST1,
TLN1, SDC2, ZNF512B, INSR, TLR4, SLC29A1, DEGS1, NT5E, SNX11, ARNT2, KLF11, NAPA, TGFBR3, TSPAN13, ACLY, ABCC5, TRPM4, ZNF12, APOB, AKAP9, SLC23A2, COLEC12, HSPH1, SERPINA5, GLS,
SERPINH1, PSMB5, TGFB1, KRT8, SPON1, LAMB1, SPP1, CARD10, ACACB, NOTCH1, CSNK2A1, COL4A2, MICALL2, ENPP1, RPS6KA5, TMPRSS3, SLC24A3, PKD2, PLXNB2, PXN, NCKAP1, HSPG2, FKBP14, CDC45, RAMP1,
ADGRF5, PPM1D, CETN2, WWC2, RBMS1, DNM1, DLK1, PANK2, PPP1R1A, ALDH1A1, SH3YL1, LDOC1, VWF, LGR4, MTCL1, STK26, ACIN1, CASP3, ZZEF1, NVL, KRT19, IMPDH1, PLLP, STXBP6, TP53BP2,
GOLGA8A, DHDDS, COX7A1, RBPMS, BAZ2A, FRMD4B, SORBS2, PHACTR2, ZCCHC14, ADGRE5, ESF1, PROM1, ESR1, COL10A1, LRP8, ADO, TPSAB1, MCOLN1, BIK, TIMP3, PEG3, TENT4A, INA, KCNK3, JMJD6,
CEBPA, RERE, LAMA5, FILIP1L, FGF9, GRB7, ZHX2, PLCXD1, TMX4, ELF5, PTP4A3, KIF14, LARP4, ELF4, SNRK, PDE9A, CITED2, ACSL1, FCER1G, DPT, SLCO4A1, EPCAM, CERK, MERTK, REV3L,
ASXL2, PCSK5, PTCH1, ABHD4, PDGFC, DAPK1, MYH10, RGCC, SASH1, HSPA1A, THAP11, NSDHL, DLG5, NXF1, PTPN13, PTPRN2, GIMAP4, MED1, CADM1, SSB, WT1, MAF, NOP56, ZDHHC11, SLC26A2,
ZNF124, GPX3, KCNS3, PLXND1, DNAJB1, DAAM1, HSPB8, CYP1A1, EFHD1, DLC1, ITPKB, COBL, GATA2, COQ8A, PCK1, MFAP5, AMIGO2, SERPINA1, AQP1, TPPP3, F13A1, LIPG, PLK1, RYBP, EEF1A2,
FIS1, CLIC5, SNRNP70, PLA2G4A, RLF, COMP, TNFRSF21, IL2RB, FOXO1, TFF3, TENT5A, CIAO3, KLHL21, PMP22, HOXA11, ABCG1, SCGB2A1, FASTKD5, CREB3L2, FGF13, HAT1, CASP10

Gene set: Triamterene
